Organism: Homo sapiens
Source: Harmonizome dataset Tahoe Therapeutics Tahoe 100M Perturbation Atlas
Set type: drug perturbation
Association: gene-drug perturbation associations by differential expression of gene following drug perturbation
Measurement: gene expression by RNA-seq

Increased expression (100):
GAPDH ZC3HAV1 LOC112694756 NAV2 ENO1 HSP90AB1 SLC2A3 TOP2A CEP250 ERO1A IGFBP3 POTEF ITGB1 PBX3 NIBAN2 PRRC2C HSPA8 CENPF MPRIP AGAP1 PKM PABPC1 GBE1 SLC38A2 NDRG1
CENPE SRRM2 MACF1 PRC1 FNDC3A PYGL ASPM HSP90AA1 HJURP NCOA6 MYH9 ANKRD36 SPTBN1 BABAM2 EEF1A1 SPAG9 PRKAR1A MGAT5 MKI67 RTN4 ACTG1 GOLGA4 HNRNPA2B1 CALU UTRN
SET ESYT2 HMMR TPM3 GABARAPL1 CSNK1A1 PTGES3 DYNC1H1 LRRFIP1 FLNA TNIP1 FAM168A EIF2S2 FXR1 PEAK1 ANKRD11 SLC6A6 SNX14 RAD23B B2M RPL3 EIF4H IFIT1 SASH1 CDC27
APBB2 AHCTF1 RNF213 KIF5B TUBB MINDY2 SDK1 TNRC6B SLC35F5 SLCO4A1 SLC2A13 LMO7 PPP1R12A BPNT2 ANLN WDR45B LGALS1 MAP2K1 SHB BSG RIN2 PPP1R15A DDX17 MSN PJA2

Decreased expression (100):
- DSCAM (DS cell adhesion molecule)
- PHLDB2 (pleckstrin homology like domain family B member 2)
- VIM (vimentin)
- TAS2R14 (taste 2 receptor member 14)
- SMYD3 (SET and MYND domain containing 3)
- JMJD1C (jumonji domain containing 1C)
- TPT1 (tumor protein, translationally-controlled 1)
- HSP90B1 (heat shock protein 90 beta family member 1)
- WSB1 (WD repeat and SOCS box containing 1)
- CD44 (CD44 molecule (IN blood group))
- MBD5 (methyl-CpG binding domain protein 5)
- ABL2 (ABL proto-oncogene 2, non-receptor tyrosine kinase)
- FMNL2 (formin like 2)
- OXSR1 (oxidative stress responsive kinase 1)
- RDX (radixin)
- PALM2AKAP2 (PALM2 and AKAP2 fusion)
- PPFIA1 (PPFI scaffold protein A1)
- AKAP13 (A-kinase anchoring protein 13)
- GPC6 (glypican 6)
- IMMP2L (inner mitochondrial membrane peptidase subunit 2)
- SRGAP1 (SLIT-ROBO Rho GTPase activating protein 1)
- DERA (deoxyribose-phosphate aldolase)
- USP34 (ubiquitin specific peptidase 34)
- RAI14 (retinoic acid induced 14)
- RPS27A (ribosomal protein S27a)
- ZBTB20 (zinc finger and BTB domain containing 20)
- ANKRD28 (ankyrin repeat domain 28)
- ITCH (itchy E3 ubiquitin protein ligase)
- FBXL2 (F-box and leucine rich repeat protein 2)
- TGFBR2 (transforming growth factor beta receptor 2)
- ERRFI1 (ERBB receptor feedback inhibitor 1)
- TRIO (trio Rho guanine nucleotide exchange factor)
- KHDRBS1 (KH RNA binding domain containing, signal transduction associated 1)
- SEMA3A (semaphorin 3A)
- PRH1 (proline rich protein HaeIII subfamily 1)
- SERPINE2 (serpin family E member 2)
- SMG1 (SMG1 nonsense mediated mRNA decay associated PI3K related kinase)
- TENT2 (terminal nucleotidyltransferase 2)
- SETD5 (SET domain containing 5)
- ZFAND3 (zinc finger AN1-type containing 3)
- TTC3 (tetratricopeptide repeat domain 3)
- ZC3H12B (zinc finger CCCH-type containing 12B)
- CANX (calnexin)
- ASXL1 (ASXL transcriptional regulator 1)
- PTMA (prothymosin alpha)
- PPP1CC (protein phosphatase 1 catalytic subunit gamma)
- HSPA5 (heat shock protein family A (Hsp70) member 5)
- ZSWIM6 (zinc finger SWIM-type containing 6)
- REV3L (REV3 like, DNA directed polymerase zeta catalytic subunit)
- NEDD4 (NEDD4 E3 ubiquitin protein ligase)
- TMSB10 (thymosin beta 10)
- RB1 (RB transcriptional corepressor 1)
- PTBP3 (polypyrimidine tract binding protein 3)
- SEMA3C (semaphorin 3C)
- MON2 (MON2 regulator of endosome-to-Golgi trafficking)
- ANKRD12 (ankyrin repeat domain 12)
- GNAQ (G protein subunit alpha q)
- ESF1 (ESF1 nucleolar pre-rRNA processing protein)
- TAF1 (TATA-box binding protein associated factor 1)
- BTG1 (BTG anti-proliferation factor 1)
- PLEKHB2 (pleckstrin homology domain containing B2)
- GNAS (GNAS complex locus)
- ZC3H6 (zinc finger CCCH-type containing 6)
- EGR1 (early growth response 1)
- VPS13C (vacuolar protein sorting 13 homolog C)
- RPL12 (ribosomal protein L12)
- HDAC9 (histone deacetylase 9)
- SF1 (splicing factor 1)
- SCAF11 (SR-related CTD associated factor 11)
- DNAH14 (dynein axonemal heavy chain 14)
- NUP153 (nucleoporin 153)
- DYNC2H1 (dynein cytoplasmic 2 heavy chain 1)
- ZBTB44 (zinc finger and BTB domain containing 44)
- U2SURP (U2 snRNP associated SURP domain containing)
- SLC25A37 (solute carrier family 25 member 37)
- RNF216 (ring finger protein 216)
- REST (RE1 silencing transcription factor)
- ATRX (ATRX chromatin remodeler)
- YAP1 (Yes1 associated transcriptional regulator)
- PHIP (PHIP subunit of CUL4-Ring ligase complex)
- CEP290 (centrosomal protein 290)
- EFL1 (elongation factor like GTPase 1)
- TAF1D (TATA-box binding protein associated factor, RNA polymerase I subunit D)
- NEDD4L (NEDD4 like E3 ubiquitin protein ligase)
- MAP1B (microtubule associated protein 1B)
- TBL1X (transducin beta like 1 X-linked)
- XRN1 (5'-3' exoribonuclease 1)
- WDR70 (WD repeat domain 70)
- YWHAE (tyrosine 3-monooxygenase/tryptophan 5-monooxygenase activation protein epsilon)
- RPL35A (ribosomal protein L35a)
- LRRC49 (leucine rich repeat containing 49)
- ACTN4 (actinin alpha 4)
- CBFA2T2 (CBFA2/RUNX1 partner transcriptional co-repressor 2)
- FER (FER tyrosine kinase)
- NABP1 (nucleic acid binding protein 1)
- PDSS2 (decaprenyl diphosphate synthase subunit 2)
- NOP58 (NOP58 ribonucleoprotein)
- PHF14 (PHD finger protein 14)
- DENND4A (DENN domain containing 4A)
- MBTD1 (mbt domain containing 1)

Gene list: Phenytoin (sodium)_SW 1271
Phenytoin (sodium) perturbation in SW 1271 cell line (Tahoe Therapeutics)
